Mir941 Overexpression Experiment GSE93717 1
Homo sapiens, Enrichr library RNAseq Automatic GEO Signatures Human

Study: GSE93717
Set type: genes differentially expressed between conditions of a GEO RNA-seq study

Up-regulated or higher (250):
AC255361.1 ACO2 ACSL4 ADAM15 AKT1S1 AMOTL1 ANKRD11 ANXA6 AP3S1 ARHGAP21 ARHGAP35 ARL10 ASCC1 ATF4 ATXN2L B4GALT1 BCL7A BCL7B BHLHE40 BICD2 C1orf122 C22orf46P C9orf78 CALM1 CALR
CASC3 CASP7 CBX5 CCN1 CCN2 CD164 CDK12 CDK14 CDK9 CEP20 CHD3 CHST14 COL5A1 CSK CTB-50L17.10 CTTN CUX1 DBN1 DDX24 DDX54 DENR DHX34 DHX37 DKC1 DLG5
DMKN DOT1L DPY19L3 EIF3F ELP1 EMC6 ENSA ENTPD4 EPB41L1 EPN1 ERLIN2 FAM32A FAM3C FGFR3 FKBP10 FKRP FMC1-LUC7L2 FN1 FNBP1 FOXP4 FSCN1 G3BP2 GANAB GDI1 GLE1
GNA11 GOLGA2 GXYLT1 GYS1 HABP4 HDAC1 HDLBP HEXIM1 HMGCS1 HNRNPDL HSDL2 HSP90B1 HSPA5 HSPD1 ICMT ID4 IER2 IFI16 IGF2 IGFBP5 INSIG1 IRF2BPL ITPR2 KDM2A KDM2B
KIF1C LAMA4 LAMB1 LCOR LDB1 LENG8 LOC102724560 LONP1 LONP2 LYPD6 MAP1B MAP2 MAPK6 ME1 MED11 MESD MIDN MRFAP1 MRPS34 MTA1 MTRNR2L1 MTRNR2L12 MTRNR2L6 MTRNR2L8 MTSS2
NEFM NEXN NFATC4 NOLC1 NUDC NUDCD3 NYNRIN OGFR ONECUT2 P4HB PAFAH1B2 PAGR1 PBX2 PCNX3 PCYOX1L PDXP PEG10 PERP PHACTR2 PHF3 PHYKPL PITHD1 PITX1 PLA2G12A PLCXD1
POLR2D POMGNT1 PPIL1 PPP1R18 PPP1R9B PPT1 PRDX4 PRKCSH PRMT6 PSAT1 PTMA PWWP2A QPCT R3HCC1 RABL6 RAC1 RAD23A RBL2 RGS19 SARS1 SAT1 SCRIB SETD7 SF3B2 SH2B1
SHLD2 SIPA1L1 SKA2 SLC1A5 SLC6A8 SLC7A1 SMARCA1 SMARCA4 SMARCE1 SNRPA1 SOX12 SOX2 SOX9 ST13 STC2 STON1-GTF2A1L STX12 SULF2 SUMO2 SUMO3 SUPT16H TAF15 TBC1D10B TBC1D9B TCF3
TCOF1 TENT4A TEX2 TGFB1 THAP12 TIMELESS TLE5 TLK2 TMEM141 TMX3 TOMM22 TOP1MT TPM4 TRAF3 TRIB3 TRIOBP TUFT1 TXNDC12 UBE3A UBP1 VOPP1 WBP11 ZBTB12 ZBTB5 ZCCHC3
ZDHHC16 ZIK1 ZKSCAN1 ZMYM3 ZNF138 ZNF227 ZNF229 ZNF232 ZNF267 ZNF32 ZNF354A ZNF480 ZNF542P ZNF585B ZNF587 ZNF616 ZNF629 ZNF664 ZNF678 ZNF680 ZNF714 ZNF721 ZNF875 ZNF91 ZW10

Down-regulated or lower (250):
ABHD2, ABR, AC004076.7, ACVR1B, ADAM9, ADCY1, ADO, AGPAT5, AKAP10, AMD1, ANKRD52, ANLN, ANXA1, ANXA11, AP1S2, AP2S1, APOBEC3B, ARHGDIA, ARID3B, ARL2, ARPC1A, ARPC4, ATG16L1, ATG9A, ATP6V0D1,
ATP6V1E1, ATP8B2, AURKA, AVL9, B4GALT3, B4GALT6, BAG3, BCL2L12, BRPF3, BTBD3, CACNA2D1, CAPZA1, CCM2, CD81, CDC42SE2, CDKN1A, CDKN1B, CELF2, CERK, CERS2, CETN2, CHKA, CHMP1A, CKS1B, CLCN3,
COL12A1, CPEB4, CPPED1, CREB1, CROT, CSTB, CTDSPL, CTNND1, CTSA, CXCL16, CYBA, DAZAP2, DCPH1, DDA1, DDX46, DENND5B, DHCR24, DHRS2, DR1, DRG2, DSG2, DYNC1LI2, E2F1, EI24, EIF3K,
EIF6, EMC10, EMILIN3, ERGIC1, ESCO2, FAM13B, FASN, FBLIM1, FERRY3, FGF13, FHIP2A, FKBP1A, FKBP4, FMR1, GET3, GFOD3P, GINM1, GMFB, GNPNAT1, GPR137C, GPX1, GRB2, GRHPR, GUCY1B1, H1-0,
HACD2, HECA, HECTD3, HIPK3, HLA-DQB1, HOXA10, HSPA1B, HSPB8, IGF2R, IL1RAP, INO80C, JSRP1, KCTD10, KCTD2, KIF13B, KLHL28, KMT5A, KRT80, LBR, LCMT1, LEPROT, LRP11, LYPLA2, LYRM2, MAF,
MAFG, MAN1A1, MAP3K3, MED1, MKNK2, MOB3B, MPDZ, MPHOSPH8, MTMR9, NACC2, NAGK, NAPA, NATD1, NEU1, NFIA, NIPAL3, NLRX1, NME2, NPTN, NRBP1, NUDT1, OAZ1, ORAI2, PDE5A, PDLIM5,
PFDN1, PFN2, PGPEP1, PHF6, PHLPP2, PIAS4, PIGS, PINK1, PIP4K2A, PLK1, PNPLA6, POLE4, POMP, PPA1, PPM1F, PPP2CA, PPP2R1B, PPP3R1, PRDM4, PRDX3, PREPL, PRKAG2, PRKCI, PSEN1, PTBP3,
PUS7, RAB31, RAD1, RALY, RAPGEF2, RECK, REEP4, RGS10, RHPN2, RNF103, RNF167, RNF38, RPS6KB2, S100PBP, SAR1A, SAV1, SCAMP2, SHCBP1, SLC2A3P1, SLC36A1, SLC39A6, SLC4A2, SLC7A5, SMPD1, SNN,
SNRPB, SOX4, SPEN, SPRYD3, SRPRA, STX3, SYNCRIP, TACC1, TBC1D13, TBC1D2B, TBCEL, TK1, TMED2, TMEM109, TMEM126B, TMEM245, TNIP2, TNKS2, TNRC6C, TOLLIP, TP53INP1, TP53INP2, TPM1, TPRG1L, TRAK2,
TRMT112, TSR2, UBE2D3, UBE2K, UGCG, UGT8, UHMK1, USB1, USP47, VAMP3, VAMP7, VBP1, VCL, VDAC1, VPS37B, WASHC2A, WDR1, WDR36, WDR37, WSB2, YIPF1, YPEL5, ZACN, ZMAT3, ZNF703
